AKAP12 OE human GSE9951 sample 1580
Homo sapiens, Enrichr library Gene Perturbations from GEO

Study: GSE9951
Set type: genes differentially expressed after knockdown, knockout, mutation or overexpression of the named gene
Resource: http://www.ncbi.nlm.nih.gov/geo/

Up-regulated or higher (330):
AASDH, ADAT2, AFG2A, AHR, AHSA2P, AKAP9, ALMS1, AMIGO2, ANKEF1, ANKZF1, APTR, ARHGAP11A, ARHGAP12, ARHGAP18, ARHGAP19, ARID4A, ARL4A, ARMCX3, ASPM, ATG4C, ATOSA, AURKA, BAZ1A, BBS10, BET1,
BLM, BMS1, BORA, BUB1B, C5orf34, CARD6, CCAR1, CCDC68, CCDC77, CCNA2, CDC6, CDC7, CEBPZ, CENPC, CENPE, CENPF, CENPQ, CEP44, CEP55, CEP57, CETN3, CKAP2, CKAP2L, CLDN12, CLK1,
CNRIP1, CPSF2, CRISPLD1, CRYBG3, CWC22, DAAM1, DBF4, DDIAS, DENND4A, DEPDC1, DEPDC7, DIS3L, DLEU1, DNA2, DNAJB9, DNER, DOP1A, DPY19L2P2, DPY19L3, DSN1, DTL, E2F8, EFCAB7, EHHADH, EIF5B,
ENOX1, ERCC5, ESF1, ESPL1, ETAA1, EXOSC9, FAM117A, FAM13A, FAM217B, FAM221A, FANCL, FASTKD1, FBXL4, FBXO16, FGD4, FIGN, FIGNL1, FIRRM, FLRT2, FPGT, FRK, FRMD5, FUBP1, G2E3, GABPB2,
GAS2L3, GDPD1, GEN1, GIMAP2, GOLGA4, GOLGA6L5P, GOLGA8B, GOLGA8H, GOLPH3L, GPAM, GPR87, GPSM2, GPX8, GRHL2, HAUS3, HEATR5A, HERC2P9, HJURP, HLTF, HMGB2, HMMR, HNRNPU, HSP90AA1, HSP90B1, HSPA5,
IFI16, IL1R2, INAVA, INSIG2, INTS13, INTS2, INTU, IRAK1BP1, IRF2, JMY, KCNQ5, KHDC4, KIAA1586, KIF11, KIF14, KIF15, KIF18A, KIF20A, KIF4A, KLHL2, KRIT1, LAMC2, LEO1, LHX4-AS1, LIAS,
LIN28B, LINC01002, LMNB1, LMNB2, LOC100288693, LOC100505956, LOC100505971, LOC100506076, LOC100506325, LOC100506718, LOC100506948, LOC100507248, LOC100507486, LOC100510093, LOC102606465, LOC283357, LOC285835, LOC653602, LOC727916, LOC729839, LRIG3, LY75, LYRM7, LYSMD3, MALAT1,
MASTL, MATCAP2, MBD5, MBOAT1, MCM10, METTL4, MGME1, MIR181A2HG, MIR646HG, MIS12, MKI67, MLKL, MMP1, MND1, MNS1, MRPS9, MT1M, MTF2, MTIF2, MTMR4, MTRF1, NBN, NCAPG, NCAPH, NCEH1,
NDC80, NEAT1, NEIL3, NEK2, NEMF, NIPBL, NMRAL2P, NNT-AS1, NSRP1, NUF2, OIP5-AS1, OVOS2P, OXTR, PABPC4L, PARG, PARP2, PIBF1, PILRB, PLA2G4A, PLAG1, PMS2P9, PNMA8A, PNN, PNRC1, POC5,
POLG2, PPIL4, PPIP5K2, PPT2, PPWD1, PRKXP1, PRMT3, PRPF38B, PSRC1, PTK6, PTPN20, PTPRG, PTPRZ1, PUS7L, RACGAP1, RAD50, RANBP6, RBBP8, RFXAP, RHOBTB1, RICTOR, RMI1, RPS16P5, RUMY4, SACS,
SASS6, SAXO6, SCFD2, SDF2L1, SENP7, SETBP1, SETP4, SGK3, SGO2, SH2D2A, SHCBP1, SHLD2, SHPRH, SIX4, SKA3, SLC16A14, SLC19A2, SLC38A2, SLC39A10, SLFN12, SLITRK5, SLITRK6, SLTM, SMARCAD1, SMC4,
SNHG12, SNRNP48, SNX10, SPDL1, SRBD1, STEAP1, STEAP1B, STIL, STK39, TACC3, TAF1A, TAF5, TBC1D32, TBK1, TDRD3, TERF1, TIGD1, TIGD2, TMEM181, TMEM69, TNFRSF6B, TOP2A, TPX2, TRIM56, TRIM59,
TRMT10A, TRMT1L, TTI1, TTK, TUBD1, UBXN8, UPF2, UPRT, VEZF1, WDHD1, WDR76, WHAMM, XPC, XYLT1, ZBED8, ZFYVE26, ZGRF1, ZMYM1, ZNF165, ZNF204P, ZNF260, ZNF300, ZNF37BP, ZNF404, ZNF680,
ZNF682, ZNF700, ZNF721, ZRANB2, ZUP1

Down-regulated or lower (269):
TWIST2, PFKFB3, C1orf74, DDX60, SERPINB7, MYADM, KLF5, RBM24, SERPINB2, UBE2L6, TENM2, CLIC3, MAMDC2, TRIM22, INSIG1, LOC100288911, LYN, PHYH, CCDC74B, HAS3, CCNA1, IFFO2, MMP3, PPP2R2B, GAL3ST4,
ST6GALNAC2, TUBA1A, SULF2, NDRG1, LFNG, RAB7B, SERPINE1, SLC44A2, SDC4, CMPK2, SORCS2, KRTAP2-3, PRSS12, FAM47E, VGLL3, SLC1A3, GFPT2, EVA1C, CXCL14, DTX4, STAT4, HADH, ERRFI1, FOXD1, BACH2,
ALDH1B1, PTHLH, KLRC1, ZBED5-AS1, TNFRSF21, ELOVL7, MXRA5, HIVEP1, IGFL1, CXCL1, ADAMTS1, SPRR1A, CYP24A1, TSHZ3, F2RL1, CHST2, RAB40B, SH2B3, IMPA2, PER2, MAP2K3, CELSR2, FZD7, MX1, PLEKHA7,
ZYX, H2AC6, LYPD3, CCN1, BCL2A1, CCN2, MLPH, ACYP2, FBLN2, IL6, COL5A2, PPP1R3C, LOC100508342, TM4SF1, TPST2, MNT, NPTX2, ARHGAP26, JARID2, CRYAB, KRT16, ATL1, H2BC5, CTHRC1, FXYD3,
MAT2A, KRT15, LOC100129550, USP18, NTN4, CXCL3, HSF2BP, CD55, MAMLD1, IL11, EPPK1, TMEM41B, CCL20, NUPR1, KRT34, ITPRIP, FOS, CEMIP, GREM1, NNMT, PLPP4, RBM12, MATN2, OLR1, CRABP2,
CHMP1B, PALLD, ACSS2, PCDH7, AKR1B10, STK17A, SAA2, DUSP4, EDN1, CHST15, TMEM158, SNN, KLHL21, H2BC12, EPSTI1, GABARAPL3, AKAP12, NET1, BST2, NR4A2, IGFBP3, IFITM1, PSMB9, EGR3, BEX2,
PLPP1, METRNL, PIR, LOC284023, SHISA2, LOC401317, TPM1, LINC01133, THBD, ADM, FKBP1B, ST3GAL5, SPATA2L, PRSS23, NAMPT, LIF, BCAR3, FHL2, ZNRF2, AKR1C3, PLAC1, NACAD, ALDH2, GEM, XG,
TINF2, HSPB1, NFKB1, ZFYVE21, NECTIN3, TP53TG1, FOXQ1, VMA22, UGT1A8, CCDC80, LOC100130476, NINJ1, SGK1, GPRC5A, IL1B, YPEL5, SMIM19, SERPINB13, CIART, TP53INP2, MAP3K7CL, HBEGF, BLVRB, SEMA4B, GPR157,
FAM110C, ACSF2, CLDN1, LOC100507642, MLLT11, ZNRF3, NQO1, CD200, CEMIP2, WLS, MX2, PTX3, MYO1E, FOSL1, TNFAIP3, ADGRG1, GBP1, TMEM40, GPAT3, KDM2B, ISG15, SOX7, CXXC5, FBLN5, KLF10,
ASS1, TOX2, TIMP2, ANGPTL4, TUBB2A, LIPG, PPL, GPR137B, RPS27L, CXCL10, C7orf57, BMP2, CDKN1C, SOX9, FTH1, DUSP5, PLD6, SLC24A3, APOBEC3B, OLFML2A, ZDHHC11, CXCL16, TNS1, PHGDH, CXCL8,
PPARD, UGT1A10, LBH, SLCO2A1, GAS6, APOBEC3A, KRT80, PPP1R14C, MYL9, PGBD5, CLIP2, NUDT11, CXCL11, LOC100507376, RGS2, CUX2, SUGCT, GABARAP, CD83
